Set: PQBP1 Cortical neurons Knockdown GSE44402
Species: Mus musculus
Database: Enrichr library RNA-Seq Disease Gene and Drug Signatures from GEO
Study: GSE44402
Set type: genes differentially expressed between conditions of a GEO RNA-seq study
Resource: http://www.ncbi.nlm.nih.gov/geo/

Up-regulated or higher (496):
Aars1, Abat, Abca2, AC149090, AC152063, Acly, Aco2, Acot7, Acta2, Adcy1, Add2, Adgrl1, Afap1, Agap2, Aldoa, Ankrd52, Ap2a1, Ap2m1, Apba1, Aplp1, Aplp2, App, Arf3, Arglu1, Arhgap20,
Arhgdia, Arhgef17, Ark2c, Arl8a, Armcx2, Arpp21, Arrb1, Arx, Atn1, Atp13a2, Atp1a1, Atp1a3, Atp1b1, Atp2a2, Atp2b2, Atp5f1a, Atp5f1b, Atp5f1d, Atp6ap1, Atp6ap2, Atp6v0a1, Atp6v0c, Atp6v0d1, Atp6v0e2, Atp6v1a,
Atp6v1g2, Atxn2l, Atxn7l3, Atxn7l3b, Bap1, Basp1, BC005537, Bex2, Blcap, Brsk1, Bsg, Cadm3, Cald1, Calm3, Camta2, Carmil3, Caskin1, Cbarp, Cbx6, Ccn2, Cd200, Cdc42bpb, Cdc50a, Cdk16, Cdk5r1,
Celf3, Celf4, Celsr2, Cep170b, Chd3, Chd5, Chgb, Cic, Cirbp, Ckb, Clstn1, Clstn3, Cltb, Cltc, Cmip, Cnih2, Cntnap2, Col4a1, Col4a2, Cox6a1, Cpe, Cplx1, Cplx2, Crmp1, Csdc2,
Ctbp1, Ctnnd2, Ctsd, Ctxn1, Cx3cl1, Cxadr, Rtl8a, Cyb5b, Cyfip2, Dact3, Dcaf7, Dclk1, Dctn1, Dda1, Ddx17, Dennd6b, Dgcr2, Dgkz, Diras1, Dlg4, Dlgap3, Dmtn, Dnajc5, Dnm1, Dpysl5,
Dusp4, Dusp8, Dynll2, Eef1a2, Eef2, Efnb3, Elavl3, Elmo1, Emc10, Eno2, Epb41l1, Epn1, Erdr1x, Evl, Fam171a2, Fam219a, Fam234b, Fbxl16, Fbxl19, Fem1b, Flna, Fn1, Fstl1, Fth1, Ftl1,
Fyn, Gaa, Gabarapl1, Gabbr1, Gad1, Gad2, Gapdh, Gas7, Gdi1, Ghitm, Git1, GM15662, Gm29216, Gm7336, Gna11, Gnai2, Gnao1, Gnaq, Gnas, Gnb2, Gng2, Gng3, Gng4, Gng7, Golga7b,
Gpc1, Gpr162, Gpr26, Gprasp1, Gramd1a, Grb2, Gria2, Grik5, Grk2, Gsk3a, Gucy1b1, Hcn2, Hdac5, Hdgf, Hdlbp, Hk1, Hmgb3, Hmgcr, Hnrnpa0, Hsbp1, Hsd17b12, Hsp90ab1, Hspa9, Hyou1, Ide,
Igfbp2, Inpp5f, Ip6k1, Ip6k2, Itgb1, Itm2c, Jph4, Kcnq2, Kif1a, Kif21b, Kif3c, Kif5a, Kif5c, Kifc2, Klc1, Klc2, L1cam, Larp1, Lars2, Lbh, Ldhb, Ldlr, Leng8, Lgi2, Limk1,
Aatk, Lmtk3, Lrrc4b, Ly6h, Madd, Mafg, Maged1, Magee1, Map1a, Map2k2, Map3k10, Map6, Map7d1, Map9, Mapk10, Mapk8ip1, Mapk8ip3, Mapre2, Mapre3, Marcksl1, Mast1, Maz, Mdh1, Mgat3, Mllt1,
Mllt11, Mmp24, Morf4l2, mt-Atp6, mt-Co1, mt-Co2, mt-Co3, mt-Cytb, mt-Nd1, mt-Nd2, mt-Nd4, mt-Nd5, mt-Nd6, Mtss2, Mvb12b, Myh10, Nap1l5, Napb, Napg, Ncs1, Ndn, Ndrg4, Ndst1, Nfe2l1, Nfix,
Ngef, Nlgn2, Nmt1, Nova2, Npdc1, Nptxr, Nrxn1, Nrxn2, Nrxn3, Nsg2, Nsmf, Nt5dc3, Ntrk2, Nudt3, Nudt4, Nyap1, Oaz1, Ogdh, Olfm1, Oxct1, Pabpn1, Pacs2, Pak6, Pam, Pcbp4,
Pcdh1, Pcsk1n, Pdha1, Pdzd4, Peg3, Pfn2, Pgam1, Pgrmc1, Gpi1, Pip4k2b, Pip5k1c, Pitpna, Pkm, Pkp4, Pld3, Plekha1, Plppr2, Plppr3, Plppr4, Pnma8b, Podxl2, Ppm1l, Ppme1, Ppp1r9b, Ppp2ca,
Ppp2r2c, Ppp2r5b, Ppp6r1, Prkacb, Prrc2b, Psap, Psd, Psd3, Psmb1, Psmb3, Psmc1, Psmc3, Psmd1, Psmd11, Psmd2, Psmd3, Psmd4, Ptms, Ptpn11, Ptprn, Rab11b, Rab3a, Rab3c, Rab6a, Rab7,
Rac1, Rangap1, Rap2a, Rapgef1, Rasl10b, Rcan2, Reep1, Rell2, Rexo1, Rgs4, Rnf10, Rnf14, Rnf157, Rnf187, Robo2, Rph3a, Rpl41, Rplp0, Rps6ka2, Rsrp1, Rufy3, Rundc3a, Rusc2, Saraf, Sbk1,
Scamp1, Scamp5, Scg2, Scrt1, Sdc3, Sema6b, Serinc1, Sez6l2, Sfxn3, Shank1, Shank3, Sidt2, Slc12a5, Slc22a17, Slc25a22, Slc25a3, Slc25a39, Slc25a4, Slc2a3, Slc32a1, Slc6a1, Slc6a17, Slc6a8, Slc7a8, Smap2,
Smarcd1, Snap25, Sncb, Snhg11, Snph, Snrk, Snrnp70, Snrpn, Sod1, Sort1, Sparc, Spock2, Spock3, Sptbn2, Sqstm1, Srcin1, Srrm2, Srsf5, Sst, Stmn2, Stmn3, Stx1a, Stx1b, Stxbp1, Sv2a,
Syngap1, Syngr1, Synj1, Syp, Syt1, Syt5, Syt7, Tagln, Tcf25, Tecr, Tesk1, Tfrc, Thbs1, Thra, Tle5, Tmcc2, Tmeff1, Tmem130, Tmem132a, Tmem151b, Tmsb10, Tmsb4x, Tmx4, Tnpo2, Tomm70a,
Tpm1, Trank1, Trim35, Trim44, Trp53inp2, Tsnax, Tspan13, Tspan3, Tspyl4, Ttyh3, Tuba1b, Tubb4a, Ubb, Ubc, Ube2m, Ube2o, Ube2ql1, Ube3b, Ubfd1, Ubqln1, Ulk1, Unc13a, Usp11, Vamp2, Vat1,
Vcp, Vdac1, Vgf, Vopp1, Wdr13, Wsb1, Wsb2, Ybx3, Ykt6, Ywhab, Ywhag, Ywhah, Zcchc18, Zfand5, Zfp385a, Zfp57, Zbtb47, Zmiz2, Znrf1, Zranb2, Zwint

Down-regulated or lower (498):
Zfta, Dnaaf9, Aacs, Acsl4, Actb, Actg1, Actn4, Actr1a, Adgrb3, Adgrl2, Ado, Aff4, Agfg1, Agps, Akap11, Akap9, Akt3, Aldoc, Alg10, Ankib1, Anp32a, Ap2b1, Apaf1, Appbp2, Appl1,
Arhgap1, Arl10, Arl5a, Arl5b, Arl8b, Arpc2, Arpp19, Arrdc3, Asrgl1, Atp13a3, Atp1a2, Atrx, B3gat1, B3gnt5, Bcl7a, Bmpr2, Bnip3l, Bpnt2, Bzw1, Bzw2, Cables2, Cacna2d1, Cadm1, Calm1, Camk2b,
Camsap1, Camta1, Caprin1, Capza2, Casp3, Cbfb, Cbl, Cbx5, Ccar1, Ccnd1, Ccnd2, Cct2, Cd24a, Cdc42se2, Cdh2, Cdk2ap1, Cdk4, Cdkl5, Celf1, Celf2, Celf5, Cep170, Cfl2, Cggbp1, Chl1,
Chp1, Clasp2, Clmp, Cmas, Cnksr2, Cnn3, Cnot6, Cnr1, Cntn2, Coa5, Copa, Cpd, Csnk1d, Csrnp3, Cst3, Ctnnb1, Ctsl, Cttnbp2nl, Cul3, Cyria, D430019H16Rik, D430041D05Rik, Tmem131l, Dapk1, Dbi,
Dcx, Ddah1, Ddah2, Ddx3x, Ddx5, Dhx15, Dhx9, Dnajb5, Dnm3, Dnmt1, Dpp8, Dpysl3, Draxin, Dync1i2, Dync1li2, Eef1a1, Eef1g, Eeig2, Eid1, Eif3c, Eif4a1, Eif4a2, Eif4g2, Eif5, Eif5a2,
Elavl4, Eml1, Eml4, Enc1, Eno1, Epm2aip1, Erc2, Erlin2, Etnk1, Exoc5, Extl3, Fabp5, Fabp7, Fam168b, Fam171b, Fam91a1, Fasn, Fat4, Fgfr1, Fgfr3, Fktn, Fmnl2, Fnbp1l, Fsd1l, Fus,
Fxyd6, G3bp2, Gabrb3, Gabrg2, Ganab, Gfpt1, Gls, Glud1, Glul, Gm10275, Gm28439, Gmps, Gnai3, Gnal, Gnb1, Gpm6a, Gpm6b, Gria1, Grik3, Grin2b, Gtf2i, H2ac25, H2az1, H3f3a, H3f3b,
Hdac2, Hif1an, Hjurp, Hmgb1, Hmgb2, Hmgn2, Hnrnpa1, Hnrnpa3, Hnrnpc, Hnrnpd, Hnrnpf, Hnrnpk, Hnrnpm, Hnrnpu, Hrk, Hs2st1, Hsp90aa1, Hspa4, Id2, Ipmk, Ipo5, Ireb2, Islr2, Ist1, Jpt1,
Jun, Kars1, Kctd10, Kctd5, Khdrbs1, Kif26a, Kif3a, Kitl, Klhdc10, Klhdc2, Klhl23, Kpna1, Kpna2, Kpna3, Kpnb1, Lamp1, Ldha, Lhx2, Limch1, Lix1l, Lmnb1, Lpcat1, Lrp11, Lrrc17, Lrrc58,
Lrrc8b, Lsm11, Luzp2, Macf1, Map1b, Map1lc3b, Map2, Map3k7, Map4k4, Map4k5, Mapk6, Mapk8, Mapre1, Mapt, Matr3, Mbtd1, Mef2c, Meis2, Mest, Mex3a, Mfge8, Mib1, Mki67, Mllt3, Mmd2,
Mob1a, Msl1, mt-Atp8, Mtdh, Mtmr9, Mturn, Myef2, Myt1l, Naca, Nap1l1, Nasp, Nbea, Ncam1, Ncan, Ncor1, Ndrg1, Ndrg2, Necab1, Nedd4, Nell2, Neo1, Nes, Neto2, Neurod6, Nf2,
Nfib, Nin, Nnat, Nono, Npm1, Nras, Nrcam, Nrep, Nsd2, Nucleolin, Oaz2, Odc1, Oga, Olig1, Opcml, Oxsr1, Pabpc1, Pafah1b1, Pak2, Pak5, Panx1, Pbx1, Pcbp1, Pcnp, Pcnx1,
Pdgfra, Pds5b, Pea15a, Pgap1, Pgm2l1, Phf6, Phtf2, Picalm, Pik3r1, Pja2, Plcxd2, Plk2, Plxna2, Plxna4, Plxnc1, Plxnd1, Pnma2, Pogk, Ppm1b, Ppm1e, Ppp1cb, Ppp1r9a, Pqbp1, Prdx6, Prkcb,
Prps2, Psat1, Psmd12, Ptbp2, Pten, Ptn, Ptp4a1, Ptpn4, Ptprd, Ptprz1, Pum2, Purb, Rab11fip4, Rab6b, Rab8b, Rack1, Rad21, Rad23b, Rala, Ralgps2, Rap2c, Rb1cc1, Rbbp4, Rbfox2, Rbpj,
Rdx, Rev3l, Rhoa, Ro60, Robo1, Rpl15-ps3, Rpl26, Rpl3, Rpl34, Rpl7, Rprd1a, Rprm, Rps12, Rps15a, Rps18, Rps3, Rps3a1, Rps4x, Rragd, Rrm1, Rrm2, Rtn1, Rtn4, Sacm1l, Sacs,
Samd14, Satb2, Sbf1, Scd2, Scn3a, Scrn1, Scyl2, Sec23a, Sec61a1, Sema6a, Serpini1, Sesn3, Setd7, Sez6, Sez6l, Sgcb, Sh3bp5, Sh3glb1, Sike1, Slc1a2, Slc1a3, Slc36a4, Slc6a11, Slc9a6, Slco5a1,
Smarca2, Smarcc1, Smc1a, Smg1, Smim13, Smim7, Snn, Snx30, Sox11, Sox4, Sox9, Spag9, Spats2, Spred1, Sptbn1, Srsf3, Ssx2ip, St6gal2, St8sia2, Stmn1, Stmn4, Stx7, Sumo2, Swi5, Sybu,
Syncrip, Syt4, Taok1, Tardbp, Tasor2, Tbc1d24, Tbr1, Tceal9, Tcf4, Tcp1, Tes, Tgs1, Thap12, Tmed2, Tmem167, Tmem170b, Tmem181a, Tmem181b-ps, Tmod2, Tnc, Tnik, Tnks2, Tnpo1, Tnr, Top2a,
Top2b, Tor1aip2, Tpgs2, Tpr, Trim2, Trim33, Tspan5, Ttc3, Tuba1a, Tubb5, Tubb2a, Tubb2b, Tubb3, Twsg1, Ubap2, Ube2d2a, Ube2d3, Ube2k, Ube2n, Uhmk1, Usp22, Usp33, Usp46, Vat1l, Vcan,
Wdr26, Wdr47, Wdr6, Wnk1, Xpo1, Xpot, Xpr1, Xylt1, Ybx1, Ypel1, Ywhae, Ywhaq, Ywhaz, Zbtb18, Zbtb20, Zbtb41, Zc3h15, Zcchc14, Zdbf2, Zeb2, Zfp207, Zfp451, Zfp704
